Organism: Homo sapiens
Source: Enrichr library Old CMAP
Set type: genes differentially expressed after treatment with a drug or compound
Resource: http://www.broadinstitute.org/cmap/

Up-regulated or higher (100):
ACRV1 ADAM12 ADH1B ANXA2P3 ARHGEF1 ARMCX4 B9D2 BCL11A C2orf68 C3 CA4 CCL27 CLBA1 CLTB CNPPD1 CPA4 DMC1 DNASE1L2 DOCK9 DYRK1A EDRF1 FGF6 FOSL2 FOXN2 FRMD1
FXR2 GATA4 GP1BA GSN-AS1 GSTT4 H6PD HIVEP3 HLA-DQB1 HLA-G HSD17B14 HYMAI IFI6 JAKMIP2 KANSL1L KCNAB2 KDM5A KLHL29 KLK5 KMT2A KRT17 LEPR LMNA LOC100287076 LOC100293559 LPIN1
LRCH4 LRRC15 LSM4 LTC4S MAFF MCF2L MGAT2 MGAT3 MRTFA MYO10 NCOA2 NDNF NFKBIB NOP16 NPY2R NR4A2 PAIP2B PDPR PLCD1 PLK4 PLXNA2 PLXNC1 PRB1 PRKCA PRKCE
RALGAPA1 RGS12 RPL10 SAFB SAYSD1 SBNO2 SFTPC SIGLEC8 SLC24A3 SLC7A2 SNAPC5 STK24 STXBP5L SUV39H2 TAF13 TAF6L TAFAZZIN TMEM53 TNFSF9 TRPC1 VCAN XYLB ZC3H13 ZKSCAN1 ZSCAN2

Down-regulated or lower (100):
- CSTA (cystatin A)
- GMEB1 (glucocorticoid modulatory element binding protein 1)
- MUC3A (mucin 3A, cell surface associated)
- AP4M1 (adaptor related protein complex 4 subunit mu 1)
- RNF123 (ring finger protein 123)
- ALKBH4 (alkB homolog 4, lysine demethylase)
- PYCR3 (pyrroline-5-carboxylate reductase 3)
- GNL3LP1 (G protein nucleolar 3 like pseudogene 1)
- DAGLA (diacylglycerol lipase alpha)
- TTLL1 (TTL family tubulin polyglutamylase complex subunit L1)
- NUDT18 (nudix hydrolase 18)
- GRINA (glutamate ionotropic receptor NMDA type subunit associated protein 1)
- KLHL25 (kelch like family member 25)
- DYSF (dysferlin)
- FMOD (fibromodulin)
- KMT5A (lysine methyltransferase 5A)
- NRSN2 (neurensin 2)
- ADM (adrenomedullin)
- THNSL1 (threonine synthase like 1)
- TNFRSF14 (TNF receptor superfamily member 14)
- ARSB (arylsulfatase B)
- POLD1 (DNA polymerase delta 1, catalytic subunit)
- KRABD4 (KRAB domain containing 4)
- CYP1A1 (cytochrome P450 family 1 subfamily A member 1)
- LSM14B (LSM family member 14B)
- ZNF329 (zinc finger protein 329)
- NDE1 (nudE neurodevelopment protein 1)
- H3C2 (H3 clustered histone 2)
- LAMB3 (laminin subunit beta 3)
- DDX31 (DEAD-box helicase 31)
- CNNM4 (cyclin and CBS domain divalent metal cation transport mediator 4)
- ATP13A2 (ATPase cation transporting 13A2)
- DOLPP1 (dolichyldiphosphatase 1)
- LARP6 (La ribonucleoprotein 6, translational regulator)
- PIP5K1C (phosphatidylinositol-4-phosphate 5-kinase type 1 gamma)
- ALOX12P2 (arachidonate 12-lipoxygenase pseudogene 2)
- CA11 (carbonic anhydrase 11 (inactive))
- MYBBP1A (MYB binding protein 1a)
- LOC100288007
- HERC6 (HECT and RLD domain containing E3 ubiquitin protein ligase family member 6)
- ENTPD7 (ectonucleoside triphosphate diphosphohydrolase 7)
- MRPL2 (mitochondrial ribosomal protein L2)
- RPL13P5 (ribosomal protein L13 pseudogene 5)
- ZDHHC18 (zDHHC palmitoyltransferase 18)
- ERMAP (erythroblast membrane associated protein (Scianna blood group))
- HOXC10 (homeobox C10)
- FURIN (furin, paired basic amino acid cleaving enzyme)
- CAPG (capping actin protein, gelsolin like)
- PMEL (premelanosome protein)
- STRN (striatin)
- CEP97 (centrosomal protein 97)
- IFI35 (interferon induced protein 35)
- AP1B1 (adaptor related protein complex 1 subunit beta 1)
- PYGB (glycogen phosphorylase B)
- EGFL7 (EGF like domain multiple 7)
- MAFB (MAF bZIP transcription factor B)
- PLPPR2 (phospholipid phosphatase related 2)
- ITGA5 (integrin subunit alpha 5)
- HSPA1L (heat shock protein family A (Hsp70) member 1 like)
- C5AR2 (complement C5a receptor 2)
- PLA2G15 (phospholipase A2 group XV)
- PITPNM1 (phosphatidylinositol transfer protein membrane associated 1)
- TRAF2 (TNF receptor associated factor 2)
- PRR14L (proline rich 14 like)
- INSIG2 (insulin induced gene 2)
- LHX1 (LIM homeobox 1)
- PLXNA3 (plexin A3)
- GPR19 (G protein-coupled receptor 19)
- PIBF1 (progesterone immunomodulatory binding factor 1)
- IRF1 (interferon regulatory factor 1)
- ASPSCR1 (ASPSCR1 tether for SLC2A4, UBX domain containing)
- ABCC4 (ATP binding cassette subfamily C member 4 (PEL blood group))
- SIGLEC15 (sialic acid binding Ig like lectin 15)
- TRIM21 (tripartite motif containing 21)
- TBL1XR1 (TBL1X/Y related 1)
- KREMEN2 (kringle containing transmembrane protein 2)
- ZNF324 (zinc finger protein 324)
- SCUBE2 (signal peptide, CUB domain and EGF like domain containing 2)
- MYLIP (myosin regulatory light chain interacting protein)
- ABCA11P (ATP binding cassette subfamily A member 11, pseudogene)
- ZCWPW1 (zinc finger CW-type and PWWP domain containing 1)
- EMID1 (EMI domain containing 1)
- RFTN1 (raftlin, lipid raft linker 1)
- NEK11 (NIMA related kinase 11)
- MACF1 (microtubule actin crosslinking factor 1)
- CUL9 (cullin 9)
- SAA4 (serum amyloid A4, constitutive)
- CLSPN (claspin)
- HINFP (histone H4 transcription factor)
- ATF7IP2 (activating transcription factor 7 interacting protein 2)
- CLSTN1 (calsyntenin 1)
- EDC4 (enhancer of mRNA decapping 4)
- NUS1P3 (NUS1 pseudogene 3)
- FILIP1L (filamin A interacting protein 1 like)
- CCZ1B (CCZ1B vacuolar protein trafficking and biogenesis associated)
- HELZ (helicase with zinc finger)
- BIRC7 (baculoviral IAP repeat containing 7)
- SERPINF1 (serpin family F member 1)
- NKAIN1 (sodium/potassium transporting ATPase interacting 1)
- SLC16A6 (solute carrier family 16 member 6)

Gene list: prochlorperazine-2641
